Organism: Homo sapiens
Source: Enrichr library HDSigDB Human 2021
Set type: gene signatures collected for Huntington's disease research
Resource: https://www.hdinhd.org/

Genes (106):
- IGFBP7 (insulin like growth factor binding protein 7)
- ADAMTS2 (ADAM metallopeptidase with thrombospondin type 1 motif 2)
- CLU (clusterin)
- SERPING1 (serpin family G member 1)
- SPON2 (spondin 2)
- COL6A1 (collagen type VI alpha 1 chain)
- SMYD2 (SET and MYND domain containing 2)
- PCSK2 (proprotein convertase subtilisin/kexin type 2)
- PAH (phenylalanine hydroxylase)
- MMP2 (matrix metallopeptidase 2)
- HP (haptoglobin)
- TNFSF13B (TNF superfamily member 13b)
- GPC3 (glypican 3)
- COL5A1 (collagen type V alpha 1 chain)
- ABCA9 (ATP binding cassette subfamily A member 9)
- ANXA3 (annexin A3)
- TMEM45B (transmembrane protein 45B)
- ANGPTL1 (angiopoietin like 1)
- RGL1 (ral guanine nucleotide dissociation stimulator like 1)
- KCNF1 (potassium voltage-gated channel modifier subfamily F member 1)
- LOXL1 (lysyl oxidase like 1)
- VGLL4 (vestigial like family member 4)
- HTRA1 (HtrA serine peptidase 1)
- RFXAP (regulatory factor X associated protein)
- AQP7P3 (aquaporin 7 pseudogene 3)
- NID1 (nidogen 1)
- ACSM3 (acyl-CoA synthetase medium chain family member 3)
- KCNAB1 (potassium voltage-gated channel subfamily A regulatory beta subunit 1)
- MFAP5 (microfibril associated protein 5)
- RNF144A (ring finger protein 144A)
- ANKRD23 (ankyrin repeat domain 23)
- VIM (vimentin)
- AGTR1 (angiotensin II receptor type 1)
- SEPTIN8 (septin 8)
- KDELR3 (KDEL endoplasmic reticulum protein retention receptor 3)
- SNCG (synuclein gamma)
- PMP22 (peripheral myelin protein 22)
- FSTL1 (follistatin like 1)
- SYTL2 (synaptotagmin like 2)
- ST6GAL1 (ST6 beta-galactoside alpha-2,6-sialyltransferase 1)
- CXCL12 (C-X-C motif chemokine ligand 12)
- ENPP2 (ectonucleotide pyrophosphatase/phosphodiesterase 2)
- RAB3D (RAB3D, member RAS oncogene family)
- SLCO2B1 (solute carrier organic anion transporter family member 2B1)
- MDH2 (malate dehydrogenase 2)
- PCOLCE (procollagen C-endopeptidase enhancer)
- COL18A1 (collagen type XVIII alpha 1 chain)
- MMD (monocyte to macrophage differentiation associated)
- CCDC80 (coiled-coil domain containing 80)
- MGST1 (microsomal glutathione S-transferase 1)
- COL15A1 (collagen type XV alpha 1 chain)
- COL6A2 (collagen type VI alpha 2 chain)
- TUBA1B (tubulin alpha 1b)
- RECK (reversion inducing cysteine rich protein with kazal motifs)
- RARRES2 (retinoic acid receptor responder 2)
- PLVAP (plasmalemma vesicle associated protein)
- PSAT1 (phosphoserine aminotransferase 1)
- NID2 (nidogen 2)
- SLC24A3 (solute carrier family 24 member 3)
- PON1 (paraoxonase 1)
- TIMM10B (translocase of inner mitochondrial membrane 10B)
- SLC66A3 (solute carrier family 66 member 3)
- BMP1 (bone morphogenetic protein 1)
- LAT (linker for activation of T cells)
- APOD (apolipoprotein D)
- DKK3 (dickkopf Wnt signaling pathway inhibitor 3)
- NTRK2 (neurotrophic receptor tyrosine kinase 2)
- SRPX2 (sushi repeat containing protein X-linked 2)
- CMTM3 (CKLF like MARVEL transmembrane domain containing 3)
- TUBA1A (tubulin alpha 1a)
- CD248 (CD248 molecule)
- MARCKS (myristoylated alanine rich protein kinase C substrate)
- CSF1R (colony stimulating factor 1 receptor)
- DAB2 (DAB adaptor protein 2)
- ABCA8 (ATP binding cassette subfamily A member 8)
- IGFBP4 (insulin like growth factor binding protein 4)
- HPR (haptoglobin-related protein)
- LTBP4 (latent transforming growth factor beta binding protein 4)
- DRAM1 (DNA damage regulated autophagy modulator 1)
- SPARC (secreted protein acidic and cysteine rich)
- MARS1 (methionyl-tRNA synthetase 1)
- AQP7B (aquaporin 7B)
- NNAT (neuronatin)
- TPM3 (tropomyosin 3)
- AKAP12 (A-kinase anchoring protein 12)
- TCF7L1 (transcription factor 7 like 1)
- ACTC1 (actin alpha cardiac muscle 1)
- ADD3 (adducin 3)
- CHST7 (carbohydrate sulfotransferase 7)
- COL3A1 (collagen type III alpha 1 chain)
- SVEP1 (sushi, von Willebrand factor type A, EGF and pentraxin domain containing 1)
- TIAM1 (TIAM Rac1 associated GEF 1)
- NCBP3 (nuclear cap binding subunit 3)
- TPST1 (tyrosylprotein sulfotransferase 1)
- IGF1 (insulin like growth factor 1)
- BMPER (BMP binding endothelial regulator)
- DCN (decorin)
- SPATA24 (spermatogenesis associated 24)
- CAVIN3 (caveolae associated protein 3)
- AQP7 (aquaporin 7)
- SRY (sex determining region Y)
- ITGA11 (integrin subunit alpha 11)
- HS3ST1 (heparan sulfate-glucosamine 3-sulfotransferase 1)
- ACTN4 (actinin alpha 4)
- PFN1 (profilin 1)
- AOC3 (amine oxidase copper containing 3)

Set: Genes Down-Regulated In Expression In HSALR 20B Myotonic Dystrophy Mice Treated With ASO 190401 Vs WT Mice GSE38962
Study: GSE38962
